Influenza A_mouse_blood, 9 days post-infection_GSE57384_microbe:307
Mus musculus, Enrichr library Microbe Perturbations from GEO

Study: GSE57384
Set type: genes differentially expressed after infection
Resource: http://www.ncbi.nlm.nih.gov/geo/

Up-regulated or higher (363):
1110059E24Rik Zfas1 Arln Stmp1 Iglc3 5730408K05Rik 9930111J21Rik2 A530040E14Rik Zfp729a A630001G21Rik AB124611 Abhd17b Actg1 Adgre5 Ahnak Aim2 Akt3 Aldh2 Alox12 Alox5ap Angpt1 Anxa2 Anxa6 Apobec1 Apobec3
Arhgap10 Arhgap18 Arhgap30 Arhgef12 Arl8a Arpc1b Arpc2 Arpc3 Asprv1 Atf3 Atf4 Atf6 Atp2b1 Atp6v0b Atp6v1f AW112010 Bank1 Baz1a Baz2b BC005685 BC028528 Bcl2a1a Bcl2a1d Bhlhe41 Birc3
Blk Blnk Btk Sp140l2 C5ar1 Cald1 Calm1 Cap1 Capg Capzb Casp1 Casp4 Cavin2 Ccl5 Ccr2 Ccr5 Cd180 Cd19 Cd2 Cd22 Cd226 Cd300lf Cd37 Cd38 Cd44
Cd47 Cd48 Cd55 Cd74 Cd79a Cd79b Cd9 Ceacam1 Cers2 Ckb Cldn25 Clec1b Clec4d Clic1 Clu Cox17 Cr1l Crip1 Csf2rb Csf3r Ctla2a Ctla2b Ctla4 Ctsh Ctso
Ctss Ctsz Cxcl2 Cxcr2 Cxcr3 Cyb561a3 Cyba Cybb Dap Dazap2 Dennd4a Dnajc7 Dnajc8 Dock2 Dusp1 Dynlt1a Ebf1 Egr1 Eif3a Emc2 Emp3 Ero1b Etfb F5 Fabp7
Fam111a Fam177a Fbxw13 Fcrla Fkbp2 Flna Fos Fosb Ftl1 Fuca1 Gabarapl1 Gatad1 Gbp3 Gbp7 Ggct Ggnbp2 Gimap4 Gm5431 Cstdc4 Gvin-ps3 Gvin-ps5 Gvin4 Gnai2 Gnas Gng11
Lilrb4b Gp9 Gpcpd1 Gpr137b Grina Grn H1f2 H2-Aa H2-Ab1 H2-DMa H2-DMb2 H2-Eb1 H2-L H2-Ob H2-Q6 H2-Q7 H2-Q8 H2bc4 H4c9 Hcls1 Hp Hsd17b8 Hsp90b1 I830077J02Rik Id2
Idh3g Ifi30 Ifitm1 Ifitm2 Igha Ighv1-26 Ighv1-72 Igk-V1 Igkv1-117 Igkv1-135 Igkv6-23 Ikzf3 Il18 Il18r1 Il1b Il1r2 IL1F9 Iqgap1 Irf2 Itga2b Itga4 Itga6 Itgam Itgb1 Itgb3
Jak2 Kif2a Klrd1 Klrg1 Krtcap2 Lgals1 Lgalsl Lifr Lilra6 Lilrb4a Litaf LOC433053 Lsm12 Lsp1 Ly6c1 Ly6e Ly6g6c Ly6a Ly86 Lyn Malt1 Man1a Map4k1 Mapre2 Mat2a
Mcl1 Mfsd1 Mmp8 Mob1b G6B Mrps21 Ms4a1 Mtpn Myadm Myc Myl9 Myo1f Nap1l1 Nckap1l Nfil3 Ngp Nkg7 Nop53 Nptn Nrgn Odc1 Pcbd2 Pcmt1 Pcmtd1 Pdia4
Pdlim1 Pf4 Pfdn5 Pira2 Pisd-ps3 Plac8 Plaur Plbd1 Pld4 Plek Plp2 Plscr1 Pou2af1 Ppbp Ppp3ca Pqbp1 Prkar2b Prr13 Psenen Psma3 Psmb9 Ptgs2 Ptpn22 Ptprj Pts
Rab7 Rac2 Rap1a Rap1b Rasa3 Rasgrp2 Rassf4 Retnlg Rgs1 Rgs18 Rn4.5s Rnf13 Snord3b4 Rp2 Rpl37 Rps29 Rsu1 S100a10 S100a11 S100a4 S100a6 S100a8 S100a9 Saa3 Samd9l
Samhd1 Scarna17 Scd1 Scpep1 Sec11c Septin11 Serinc3 Serp1 Sh3bgrl2 Sh3bgrl3 Siglecg Skap2 Slamf9 Slc25a4 Slfn4 Smap2 Smim14 Snap23 Snap29 Snapc5 Snora44 Snord104 Snrnp25 Snx2 Snx5
Sp140 Srgn Srp54c Srpk3 Srsf2 Stx7 Sub1 Syk Sypl1 Tagln2 Tap1 Tcf4 Thbs1 Themis2 Tlr1 Tmbim4 Tmem123 Tmod3 Tpm4 Trappc6b Trem1 Treml1 Trim30b Tsc22d1 Tubb1
Tubb6 Twf1 Txndc17 Ubl3 Uchl3 Unc93b1 Vamp8 Vim Ywhaq Zfp36 Zfp52 Zfp318 Zyx

Down-regulated or lower (237):
H2ac22, Hspe1, Rps15a-ps6, Inpp4b, Gm5523, Wnk1, Pin4, H4c1, Tcf7, Atp5f1b, Rs5-8s1, Znrf1, Utrn, Clk1, Dntt, Eif4e3, Phxr4, Srsf1, Chd2, Trav7-4, Hmgn1, Gatad2b, Anapc13, Iftap, Pum2,
Eif3h, Prxl2a, Rps17, Mbtd1, Trat1, Nono, Sem1, Anp32e, Snca, Arl6ip1, Arpp21, Trpc4ap, Lef1, 1700001K23Rik, Chtf8, Rag1, Snora5c, Trav12-2, Trgv6, Cul3, Ube2d2a, Oaz1-ps, Rbm8a, Mki67, Hbb-bt,
Usp3, Bex3, Dynlrb1, Ccnd3, Cd27, Slc25a37, Cd3e, Cpeb4, Msh2, Rpl19, Ssbp2, H2bc6, Stmn1, Tmem258, Endou, Hspa8, Prdx2, Mllt3, Slc25a36, Tcim, Dnai4, Trdv2-2, Hspa9, Cbl, H2az2,
Sh3kbp1, A130014H13Rik, Ccr9, Dnaja1, Itm2a, Lat, Cd8b1, Rpl35, Rapgef6, Atp1b1, Mns1, Trav14d-3-dv8, Rn18s, Creb1, Bnip3l, H2ac7, HIST1H2AP, Cnot6l, Thy1, Pan3, H2bc9, Tubb5, Snora75, Prkch, H4c3,
Gm10644, Snrpf, Eef1a1, Caprin1, Uspl1, Trav4d-4, Fubp1, Rhoh, Mm2pr, Syncrip, Themis, Pcna, Mir128-1, Snora23, Rgs10, Hnrnpu, Chd3, Rn28s1, Hbb-b1, Slc9a9, Prkcq, Satb1, Cd28, Dusp10, Tpt1,
Itpr2, Kctd13, Gbp8, Abi1, Cd4, H2bc7, Aqp11, HPVC-PS, Anp32b, Gm10825, Hnrnpf, Nsg2, Ezh2, Alox15, Rpl27, Smarce1, Mtf2, Smc1a, Smc4, Peli1, Tex261, Polr2l, Rps4x, Dgkz, Lck,
Pabpc1, Gspt1, Trp53inp1, Snora30, Nsmce2, Psg23, Malat1, H4c2, Hnrnpa2b1, Rnf169, Frat2, H2bc23, Dusp22, Ambra1, Gm6793, Rps14, Psme3, Rorc, Gm12191, Fyb1, Myb, Hdac2, Bpgm, Hmgn2, H2az1,
H2ac23, Rplp0, Ciart, AY036118, D230041D01Rik, Bcl11b, Cd3d, Mier1, Atf7ip, Strbp, Rras2, Rnase6, Hnrnpm, Top2b, Epb41, Plk1, Ift80, Hmgb1, Aftph, Xrcc6, H4c18, Iws1, Dpf2, Luc7l3, Ahsp,
Mapk1ip1l, Rad21, Gpx1, Ikzf1, Clk3, Ccr7, Tex52, Rsad2, Alas2, Snrpd2, D130062J21Rik, Gm6402, Ptbp2, Snord95, Sfpq, Hba-a1, H4c4, Glcci1, Ube2d3, Itk, Txk, Cxcl13, Gbp4, Cd3g, Hmgb2,
Ldhb, Rpl8, Tspan13, Tox, Nabp1, Ppp1cb, Sf1, Sdhc, Skap1, Arf3, Atp5mc3, Cd8a
